Organism: Homo sapiens
Source: Harmonizome dataset Tahoe Therapeutics Tahoe 100M Perturbation Atlas
Set type: drug perturbation
Association: gene-drug perturbation associations by differential expression of gene following drug perturbation
Measurement: gene expression by RNA-seq

Increased expression (100):
FTH1 ERBB2 ACSS2 MUC6 HSPA5 TMEM165 IGFBP5 HSP90AA1 SCD BZW1 S100A8 ELF3 TOP6BL MSMO1 ELOVL5 HSP90AB1 MT2A FAM13A HIF1A RNF24 YPEL2 BCAS1 NFKBIA RNF19A ICAM1
BIRC3 HMGCS1 TMED2 HMGB2 KLF6 TP53INP2 SERPINB4 ALCAM HSP90B1 FBXO32 MUC19 SQLE ZSWIM4 TMEM45B CFB YWHAZ BHLHE40 KCNK1 FDFT1 PDK3 HILPDA DDIT4 SOD2 PPP1R15A FAM174B
RPS6KA3 ABHD17C DAPK3 NFE2L1 HYOU1 IDI1 CD55 CYP51A1 KAZN SERINC1 GBP2 NUP58 ADM BNIP3L MBOAT2 ITGA2 PGR HSPA8 NAMPT PTPN12 ZNRF2 PIK3R3 CTNNB1 TNFAIP2 RPS6KA5
WWOX CREBRF GCC2 NIBAN2 ANKRD30A GOLPH3 SLMAP MXI1 ABI1 NEDD9 CLDN12 EIF2AK3 PDCD4 TOP2B CALM2 DUSP6 TNFAIP3 SARAF CALR RNASEH2A ELL2 SERPINB3 LYN ATP11B ATP1B1

Decreased expression (100):
RPL19 RPL23 CDK12 GAPDH CATSPERB ACTG1 ZMYND8 YWHAB THSD4 ACACA LPP ITCH AGAP1 TRPS1 ASPH PTK2 RPL35A IFI6 SP100 PARP14 CLTC PABPC1 TRIO STAT1 CEP250
NEDD4L VMP1 RARRES1 RAB7A DNAH14 GMDS SHANK2 PRRC2B LUC7L3 RAB22A CCND1 PPP6R3 PTPRK LIMCH1 SBF2 ENAH INTS6 RIMS2 ZNFX1 SRCIN1 MLLT6 POTEF PITPNC1 LARGE1 DENND1A
NDRG1 PATJ SAMD12 ATXN1 VCP TBL1XR1 DTNA NF1 HLA-C ANKRD17 IL1RAPL2 RAD51B SMYD3 GNB1 VAPB EIF2AK2 PARD3 NCOA6 ARIH1 PLSCR1 MIPOL1 EXOC4 TBC1D8 ZSWIM6 NRIP1
EFNA5 UBC GRB10 MCL1 KMT2C KRT7 UQCC1 LARP4B KRT8 RBM47 CTNNA1 LDHA PACS1 RPL8 HNRNPC FAF1 ASCC3 HLA-B RNF213 RPS19 IMMP2L IFIH1 ARID4B ASH1L ATP5F1B

Gene set: Canagliflozin (hemihydrate)_BT-474
Canagliflozin (hemihydrate) perturbation in BT-474 cell line (Tahoe Therapeutics)
